# BRD-K32445732

Organism: Homo sapiens
Source: Harmonizome dataset LINCS L1000 CMAP Chemical Perturbation Consensus Signatures
Set type: small molecule perturbation
Association: gene-small molecule associations by differential expression of gene following small molecule perturbation
Measurement: gene expression by L1000 assay

Increased expression (231):
CAMSAP2, COL6A3, PTPRK, F12, ARNT2, GLOD4, SUPT16H, TRA2B, HNRNPA2B1, EN1, SPTLC3, HNRNPH1, PTPN13, TCP10L3, ESRRG, ATXN10, CHRM3, LINC01278, DGCR8, USP10, SLCO1B3, DCAF16, RNF216, NUP50, SH2D4A,
FCN2, FGF4, GDF3, PRR16, NCOR1, TUG1, CBFB, CYP3A43, CD4, FZD7, ST8SIA5, CPSF7, SIM2, TPTE, ALDH1L1, CABIN1, ERBIN, CNNM3, PRR15L, SEMG1, RBFOX2, STEAP3, BCLAF1, SLC6A1, TRIM2,
GGT1, LECT2, SRSF3, PAH, PLXNB2, C9, GEMIN4, ZNF287, MAPK1IP1L, KRT5, CCDC198, TP53AIP1, ZGPAT, CRISP2, PERP, ADAM22, CUX2, NR1I3, KRT14, SLC16A2, FAM169A, STK10, UFM1, BICRAL, PRR11,
RASA1, ASGR2, SPECC1L, GTF2H2B, DDX21, APOF, CACNG2, AQP3, MRM3, MBL2, COL3A1, ALDH8A1, KLF11, GOLPH3, KRT31, PON1, DDX18, AFAP1, ILF3, TENM1, TSN, FOXF2, RBM26, GRID2, CCL23,
MORC2, UPB1, GABRB2, LPAL2, CFHR4, ADD2, KCTD3, PLG, SULT2A1, CACNA2D1, PSG5, UTF1, KCND3, FGF14, MGAM, NANOG, ARHGEF10L, SLC22A1, OXTR, AFM, LCAT, LPA, NEK1, SAGE1, ADNP2,
DNMT3L, EXT1, POLR1B, ZBTB24, GRAMD1B, SLC34A1, HABP2, SLC8A1, CETN3, HNRNPU, TFR2, ANGPTL3, PPP4R1, MAP1B, RO60, NPRL3, ARHGEF12, FAT1, BRD4, METTL16, SLC2A2, PHKA1, SLC25A15, TMEM147-AS1, CYP39A1,
SERPINA4, MAK16, CAAP1, HNRNPH3, ITGA8, HPX, MAP2K7, OPCML, SLC22A3, STC2, CACNA1A, TP63, KCNJ10, SLC4A7, POLDIP3, CTAGE11P, ODF1, IGFBP6, FAF2, ZNF500, PRPF8, EFS, ENTPD5, PWAR5, PRCC,
CYP2C19, HPR, USP27X, KCNMA1, HDGF, HNRNPM, CA5BP1, CROT, HMGCS2, FOXM1, C22orf46P, MMP27, PLPPR1, ATP6V0A4, ANKEF1, RUNX3, SEC63, TRIM45, CHKB, F9, CYP3A7, SIRPG, CDON, KRT35, DENND1B,
PIGV, SLITRK3, BHMT, MTARC1, NBEA, ELOVL6, ARFIP1, EIF4E, SDCBP, ZFP69B, APOBEC3A, H2BC5, PCGF3, CMPK1, TRIB3, DPYS, WWP1, ARSL, PRKAR1A, MAGEA11, HTRA1, HGS, SPI1, NAA50, NRN1,
CYP2C8, PTPRZ1, PXDN, TTLL12, POSTN, SGSM2

Decreased expression (172):
ITGB3, LRRC42, MARCHF2, UBE2V1, PTGS1, NDUFA3, BDH1, BTN2A3P, TPPP, ECI2, NDUFA1, AIFM1, DHRS11, MPPE1, IQCB1, CCL2, NDUFA10, SLC18A2, SPTLC2, CD200, RAB20, EDEM2, SNRPD2, IL22, ASCL1,
PSMD9, TBX19, FLT4, MECR, CFAP70, PGR, CAVIN2, WDR48, DUSP14, DCUN1D2, HDAC3, P2RY14, ZFP36L2, ADCK2, WNT2, SEC61A2, CETN2, ACAA1, PLTP, B3GNT2, ADCYAP1R1, GNB5, HOXB3, MYL3, ELOB,
MAPK14, WIPI1, RAB32, RER1, DYRK2, C2CD2L, IFT52, TMEM62, IFT25, MAP1LC3C, PSMD3, CD1C, THTPA, MAX, ACAT1, GJA4, RRAS, TBCE, COX5B, ARL4D, SDF2, PSMD13, NFKBIL1, CCNH, RPL28,
OLA1, SIAH1, TUBA8, MOAP1, THEMIS2, RAMP1, CSF1R, IDH2, MAG, EMD, FNTA, RAB11FIP1, SCAND2P, SOX17, SLC18A3, TMEM140, MGST3, CUEDC2, LMCD1, DSPP, CDKN1C, ASRGL1, EZH2, TP53TG5, TSFM,
GNS, SOX4, SCP2, SLC9D1, ARL3, CRYZL1, NDUFB8, STX12, ASAH1, ATP6V0A2, MOSPD2, PRY, PDE6D, LRRFIP2, CHMP2A, BIN1, OSBPL9, PHOX2B, NPR1, CAMLG, BAMBI, NDUFS3, TBXA2R, TRAPPC6A, RPS21,
MRPS22, FOLR2, TMEM160, DDOST, PEBP1, RPS3, ABI2, ALDH1A2, CYTH3, STXBP6, ANAPC5, AKR1A1, PDK1, RRAGC, FKBP1B, NDUFS7, SERGEF, NDUFB7, PALM, PEAK1, CNPPD1, CARHSP1, LTA4H, ISOC2, RPL11,
STON1, FAM107A, IQCC, MOSPD3, AOC1, MARCHF3, BTN2A2, IFT20, P2RX4, CASK, ARPC3, GIT1, SSR4, RBM17, C8orf44, UQCRQ, BTK, CLDN3, NCK1, MED18, MSL3, PEX3
